Gene list: Entinostat
Species: Homo sapiens
Database: Enrichr library Proteomics Drug Atlas 2023
Set type: proteins whose abundance changes after treatment with a compound
Resource: https://www.nature.com/articles/s41587-022-01539-0

Up-regulated or higher (149):
ABAT, ABCB1, ABLIM2, ACVR2A, AGPAT4, AGTPBP1, AKR1C3, ANGPTL4, ARG2, ARL15, ATF3, BPGM, BRD2, CA2, CA8, CAPN5, CASZ1, CCDC170, CCDC88A, CCN1, CCN2, CCN3, CCNYL1, CDKN1A, CEMIP2,
CHKA, CLGN, CLSTN3, CLU, CNNM4, CNTN1, COBL, CORO1A, CPA4, CR2, CRISPLD2, CRYM, CSRP2, CXADR, CYP2U1, DEPDC7, DHRS2, DIPK1A, DKK1, DNAJB5, DNAJC1, DPYSL4, EFNB2, ENC1, ENPP1,
ENPP5, EPB41L5, EPPK1, ESAM, FKBP7, FN1, GALNT10, GAS2L3, GCH1, GFPT2, GLDC, GLUL, GPRC5B, GRB14, HPCAL4, HSPA2, IGF1R, IQGAP2, IRS2, JARID2, JUN, KBTBD8, KCTD12, KCTD21, KIAA0513,
KIF5C, L1CAM, LAMA3, LANCL3, LMCD1, LMO7, LOXL2, LTBP1, LZTS1, MAP1A, MAP2, MGAT5, MICB, MLF1, MLLT3, MT1X, MT2A, MTRES1, NAT1, NCAM1, NEU1, NFATC2, NOVA1, OASL, PALM3,
PDE5A, PDLIM3, PEG10, PGM2L1, PLCD1, PPM1L, PPP1R14C, PREX1, PSMB9, RAB3A, RAB6B, REEP1, RHOB, ROR1, SEMA3C, SEPTIN3, SEPTIN5, SERPINB9, SERPINE1, SGSM1, SH3BGRL2, SLC25A4, SLC2A3, SLC9A1, SNAI1,
SORBS1, STARD5, STK17A, STXBP1, SULF2, TBX3, TDRKH, TGM2, TIMP2, TMOD2, TPPP, TSPAN31, TUBB4A, TUFT1, UNC5B, UPF3A, VGF, VWA5A, ZBTB10, ZCCHC24, ZNF480, ZNF503, ZNF516, ZNF761

Down-regulated or lower (147):
- ADAM19 (ADAM metallopeptidase domain 19)
- ADGRF1 (adhesion G protein-coupled receptor F1)
- ADGRG1 (adhesion G protein-coupled receptor G1)
- ADGRG6 (adhesion G protein-coupled receptor G6)
- AKAP12 (A-kinase anchoring protein 12)
- ALPK3 (alpha kinase 3)
- ANO1 (anoctamin 1)
- ARID2 (AT-rich interaction domain 2)
- ATAD2 (ATPase family AAA domain containing 2)
- ATAD2B (ATPase family AAA domain containing 2B)
- AUNIP (aurora kinase A and ninein interacting protein)
- AXL (AXL receptor tyrosine kinase)
- BCL9L (BCL9 like)
- BRD7 (bromodomain containing 7)
- CASP4 (caspase 4)
- CCDC137 (coiled-coil domain containing 137)
- CCDC14 (coiled-coil domain containing 14)
- CCNA1 (cyclin A1)
- CCNA2 (cyclin A2)
- CDC25B (cell division cycle 25B)
- CDC42EP1 (CDC42 effector protein 1)
- CDCA7 (cell division cycle associated 7)
- CEP57 (centrosomal protein 57)
- CHST3 (carbohydrate sulfotransferase 3)
- CLSPN (claspin)
- CYP24A1 (cytochrome P450 family 24 subfamily A member 1)
- DDR1 (discoidin domain receptor tyrosine kinase 1)
- DEPDC1 (DEP domain containing 1)
- DONSON (DNA replication fork stabilization factor DONSON)
- DTL (denticleless E3 ubiquitin protein ligase adapter)
- DUSP11 (dual specificity phosphatase 11)
- E2F7 (E2F transcription factor 7)
- E2F8 (E2F transcription factor 8)
- EHF (ETS homologous factor)
- ELFN1 (extracellular leucine rich repeat and fibronectin type III domain containing 1)
- EPN3 (epsin 3)
- EREG (epiregulin)
- ERRFI1 (ERBB receptor feedback inhibitor 1)
- ESCO2 (establishment of sister chromatid cohesion N-acetyltransferase 2)
- EXO1 (exonuclease 1)
- F3 (coagulation factor III, tissue factor)
- FBXO5 (F-box protein 5)
- FOSL1 (FOS like 1, AP-1 transcription factor subunit)
- FOXM1 (forkhead box M1)
- GLT8D1 (glycosyltransferase 8 domain containing 1)
- GMNN (geminin DNA replication inhibitor)
- GRB7 (growth factor receptor bound protein 7)
- HDAC7 (histone deacetylase 7)
- HOXB7 (homeobox B7)
- HOXB8 (homeobox B8)
- HOXB9 (homeobox B9)
- HS6ST2 (heparan sulfate 6-O-sulfotransferase 2)
- HYLS1 (HYLS1 centriolar and ciliogenesis associated)
- IL27RA (interleukin 27 receptor subunit alpha)
- IRS1 (insulin receptor substrate 1)
- ITPRID2 (ITPR interacting domain containing 2)
- JADE2 (jade family PHD finger 2)
- JAK3 (Janus kinase 3)
- KANSL1 (KAT8 regulatory NSL complex subunit 1)
- KCNN4 (potassium calcium-activated channel subfamily N member 4)
- KEAP1 (kelch like ECH associated protein 1)
- KIF18B (kinesin family member 18B)
- KIF22 (kinesin family member 22)
- KLK6 (kallikrein related peptidase 6)
- KRTCAP3 (keratinocyte associated protein 3)
- LRP10 (LDL receptor related protein 10)
- LRP8 (LDL receptor related protein 8)
- LTBP3 (latent transforming growth factor beta binding protein 3)
- LTBR (lymphotoxin beta receptor)
- LZTS2 (leucine zipper tumor suppressor 2)
- M1AP (meiosis 1 associated protein)
- MBNL2 (muscleblind like splicing regulator 2)
- MCM10 (minichromosome maintenance 10 replication initiation factor)
- MCPH1 (microcephalin 1)
- MET (MET proto-oncogene, receptor tyrosine kinase)
- MKX (mohawk homeobox)
- MLPH (melanophilin)
- MMP14 (matrix metallopeptidase 14)
- MPZL2 (myelin protein zero like 2)
- NCOA2 (nuclear receptor coactivator 2)
- NEIL3 (nei like DNA glycosylase 3)
- NET1 (neuroepithelial cell transforming 1)
- NTSR1 (neurotensin receptor 1)
- PATZ1 (POZ/BTB and AT hook containing zinc finger 1)
- PBRM1 (polybromo 1)
- PCBD1 (pterin-4 alpha-carbinolamine dehydratase 1)
- PCLAF (PCNA clamp associated factor)
- PDE4A (phosphodiesterase 4A)
- PDE4B (phosphodiesterase 4B)
- PDLIM2 (PDZ and LIM domain 2)
- PHLDA1 (pleckstrin homology like domain family A member 1)
- PHLDB2 (pleckstrin homology like domain family B member 2)
- PKN3 (protein kinase N3)
- PLAU (plasminogen activator, urokinase)
- PLAUR (plasminogen activator, urokinase receptor)
- PLD6 (phospholipase D family member 6)
- PPRC1 (PPARG related coactivator 1)
- PRKAR1B (protein kinase cAMP-dependent type I regulatory subunit beta)
- PSRC1 (proline and serine rich coiled-coil 1)
- RAD51AP1 (RAD51 associated protein 1)
- RBM23 (RNA binding motif protein 23)
- RCHY1 (ring finger and CHY zinc finger domain containing 1)
- RELB (RELB proto-oncogene, NF-kB subunit)
- RHOBTB3 (Rho related BTB domain containing 3)
- RNF141 (ring finger protein 141)
- SASS6 (SAS-6 centriolar assembly protein)
- SCARA3 (scavenger receptor class A member 3)
- SERPINC1 (serpin family C member 1)
- SLBP (stem-loop histone mRNA binding protein)
- SLC16A6 (solute carrier family 16 member 6)
- SLC19A1 (solute carrier family 19 member 1)
- SLC29A2 (solute carrier family 29 member 2)
- SLC38A7 (solute carrier family 38 member 7)
- SLC7A11 (solute carrier family 7 member 11)
- SOCS6 (suppressor of cytokine signaling 6)
- STAT6 (signal transducer and activator of transcription 6)
- STC2 (stanniocalcin 2)
- SYNE4 (spectrin repeat containing nuclear envelope family member 4)
- SYTL3 (synaptotagmin like 3)
- TACSTD2 (tumor associated calcium signal transducer 2)
- TCF12 (transcription factor 12)
- TCF3 (transcription factor 3)
- TFAP4 (transcription factor AP-4)
- TGIF1 (TGFB induced factor homeobox 1)
- TMEM248 (transmembrane protein 248)
- TNFRSF1A (TNF receptor superfamily member 1A)
- TNFRSF6B (TNF receptor superfamily member 6b)
- TRAF3IP2 (TRAF3 interacting protein 2)
- TRIB1 (tribbles pseudokinase 1)
- TRIM16 (tripartite motif containing 16)
- TRIM7 (tripartite motif containing 7)
- TRIP6 (thyroid hormone receptor interactor 6)
- TTF2 (transcription termination factor 2)
- TYMS (thymidylate synthetase)
- UBE2C (ubiquitin conjugating enzyme E2 C)
- UBE2J1 (ubiquitin conjugating enzyme E2 J1)
- UNC13D (unc-13 homolog D)
- UNG (uracil DNA glycosylase)
- VCAN (versican)
- WDR76 (WD repeat domain 76)
- WEE1 (WEE1 G2 checkpoint kinase)
- ZBTB1 (zinc finger and BTB domain containing 1)
- ZBTB2 (zinc finger and BTB domain containing 2)
- ZBTB20 (zinc finger and BTB domain containing 20)
- ZFX (zinc finger protein X-linked)
- ZNF431 (zinc finger protein 431)
- ZNF584 (zinc finger protein 584)
